# Genes Down-Regulated In Friedreich Ataxia Markers In Human Blood GSE30933

Organism: Mus musculus
Source: Enrichr library HDSigDB Mouse 2021
Set type: gene signatures collected for Huntington's disease research
Resource: https://www.hdinhd.org/

Genes (382):
Ccna2 Fut8 Top2a Slc5a8 Ccnd1 Polq Ercc6l Capza1 Fam98a Nin Ppp1r12a Cdca3 Abce1 Arid5b E2f1 Asf1b Heca Irf4 Sub1 Gbp7 Kif2c Gbp5 Tyms Rnaseh2b Tpx2
Pus7 Mal Dact1 Mrpl11 Cdk6 Septin2 Uqcrh Rbm34 Tnfrsf17 Myb Dtx1 Ascc3 Ctnnal1 Ncor2 Ndufb9 Kpnb1 Kpna2 Mcts1 Gtf3c6 Cct6a Tcp1 Ccl5 Eif3a Prdm8 Hipk2
Lmnb1 Ier3ip1 Chek1 Ceacam2 St8sia1 Parpbp Trim56 Cd44 Kif14 Rplp1rt Tomm20 Psat1 Gfi1 Gbp2b Septin7 Atp2c1 Stip1 Cdt1 Gbp11 Sumo3 Ppp2r2b Orc1 Fdft1 Uhrf1 Ccdc91
Pycr1 Cdc7 Kdm3a Commd10 Lrrfip1 Ptpn7 Gzma Ccnd2 Ndufab1 Cdca5 Tmem236 Denr Cdkn3 Strap Anapc16 Serinc3 Aspm Syne2 Aftph Hacd4 Poc1b Pclaf Fanci Pcna Hjurp
Utp3 Ldlr Eaf2 Cdc20 Bub1b Mims2 Slc25a51 Ckap2l Atg14 Yrdc Kpna3 Ddias Eaf1 Slain1 Galnt1 Ergic2 Eif5a2 Pttg1 Fam162a F5 Il17rb Sp3 Tlr1 Mex3c Slc1a5
Agpat5 Snap23 Nusap1 Spc25 Tk1 Alpi Fyttd1 Uba6 Pim1 Dcaf13 Bcl3 Meox1 Mtmr6 Nek1 Spin4 Nipbl Ptma Nudcd2 Aurkb Mbnl1 Dlat Ldha Dtl Prg4 Immt
Slc25a46 Tap2 Il2rb H2ax Ociad2 Dctn4 Optn Eif1ax Cyld Pole3 Suz12 Tex30 Tuba4a Eif1b Taf15 Hdac4 Lclat1 Ppp1cc Phip Minpp1 Mcm8 Ptger4 Scyl3 Troap Psmg1
Prkra Dennd5b Hpdl Laptm4b Topbp1 Smim12 Dock8 Eif4g1 Gmnn Foxm1 Cyrib Stk39 Impa1 Ints2 Poglut3 Sec11c Baz1a Ccnb2 Recql Mtmr4 Mindy1 Cdca7 Rnf213 Ugdh Khdrbs1
Vcf1 Mycbp2 Rap1b Hat1 Rad54l Abhd17b Etfdh Cdk1 Txndc9 Usp13 Tpr Tspan5 Lmod3 Psip1 Septin11 Dnajc28 Cd164 Idi1-ps1 Tmem200a Cenpa Msh6 Rbm7 Chd7 Itgb1bp1 Ctla4
Slc39a8 Yipf5 Farsb Cdca2 Prc1 Snx16 Ubqln2 Fli1 Mcm10 Rps23 Paics Zbtb2 Rrm1 Acsl4 Pim2 Kif15 Nap1l1 Stard3nl Sfxn1 Ncapg Parp14 Actr3 Stambpl1 Kif11 Stil
Sapcd2 Rcn1 Rpl14 Lif Vps50 Smndc1 Rcc1 Ptges3 Chd1 Ska1 Slc27a2 Armc1 Galnt13 Hivep2 Nab1 Hsd17b7 Uap1 Exo1 Gpc4 Mfsd11 Trip13 Scyl2 Magt1 Usp49 Mcm4
Hopx Ift25 Cytip Med23 Trrap Golt1b Melk Zbtb44 Cisd1 Kif20a Trappc10 Pbk Pkmyt1 Actr6 Gtpbp4 Nop58 Bcl2 Mak16 Dlgap5 Tent5c Ezh2 Med12 Wsb2 Patj Neto2
Usp14 Elovl5 Cep55 Ube2c Lsm5 Grm2 Gins2 Tdrd1 Ttk Msmo1 Pja2 Pik3c3 Ube2t Rpl27a Ado Pelp1 Cltc Setbp1 Relb Ibtk Plk1 Osbpl8 Hacd2 Msto1 Pno1
Slk Mcm2 Chaf1b Lsm1 Ccnf Rrn3 Cenpm Bub1 Dctpp1 Il2ra Phtf2 Rab33b Ppp4r3b Ofd1 Spag5 Nfix Ccne1 Dhcr24 Cdc25a Dennd6a Sfpq Jchain Nipa1 Alg5 Psme2
Cdc45 Ugp2 Ndfip2 Rasgrp1 Cnot8 Trmt10c Crabp2 Il18r1 Mcoln2 Slc7a1 Exosc3 Itm2a Hspa4 Rsl24d1 Eef1e1 Cdca8 Cenpe Hmmr Trnt1 Yes1 Fbxo2 Stat1 Coxfa4 Trit1 Hsph1
Sbds Dscc1 Cks2 Sacm1l Cenpf Nxt2 Slamf1

Study: GSE30933
